Organism: Homo sapiens
Source: Enrichr library RNAseq Automatic GEO Signatures Human
Set type: genes differentially expressed between conditions of a GEO RNA-seq study

Up-regulated or higher (250):
TRIM63, ARC, CMYA5, PRR9, PSG6, NIPAL4, MGA, TBC1D2, HIPK2, STAG3L5P, EDN1, ALOXE3, BMS1P4, DIRC3, DNAH12, AC141586.5, GDF9, RPS20P22, PRDM2, TWNK, VAMP1, H4C15, PSG5, ARHGAP9, INSYN2B,
HAS3, AC254944.1, PILRB, KBTBD8, EPG5, CRYM, CCDC30, JMJD1C, MT-ND6, GOLGA8B, ARHGAP27, MAP2K3, SLCO5A1, ATP6V1B2, MPP3, NEXN, ATF3, ANKRD1, ZNF75A, TRIM52, TMPRSS9, TMPRSS11F, DUSP8, IRGQ, KHDC4,
GGT8P, C22orf46P, AGAP6, HSPA1B, INHBA, DRGX, RSRP1, H2BC18, RP13-104F24.1, NBPF20, KRT75, SIRAL2, NBPF8, L3MBTL1, MT-ND5, H2AC19, TP53BP2, IRS2, KDM6B, OGT, PLCXD2, IL6R, NR1D1, DUSP10, TATDN2P2,
MYPN, H2BC21, RAP1GAP2, ABL2, RP11-474D14.2, SH3BP5L, GCNA, CH507-42P11.8, ZNF550, H2AC11, KPRP, PPP1R15A, RND1, PCLO, H3C14, SAT1, RASAL2, RP11-465B22.3, TRPV1, H2BC26, NR4A3, ADAMTS9, CHMP4BP1, H2AC8, CBLB,
SLC16A14, ZNF783, SERPINB2, HSPB8, STX3, HS3ST2, SMG1P1, SMG1P6, CH17-472G23.4, DDIT3, H2BC5, LCP1, SH2D5, RP11-33O4.2, CYP27B1, AL590763.5, MARCHF4, WASH5P, TIPARP, H2BC12L, ZNF594, TRPC4, C6orf141, HSPA8, IL38,
H2BC7, PDXDC2P, PSG4, MSX1, NCR3LG1, SERPINB10, NR3C2, RP11-385D13.1, CEMIP2, HSPA6, SIK1, PPARGC1A, ZIC2, SLC23A3, NFATC2, IL12A, AC011330.5, H2BC11, H4C9, BAG3, NTF4, H3C15, TACC2, SMG1P3, BCL2L2,
TEX29, H2BC4, LRRFIP1P1, TMPPE, FCGR1A, TNFSF14, CD163L1, H2AC25, BMP2, PALM2AKAP2, XDH, H2BC20P, MORC1, AL354822.1, CEACAMP10, CSAD, PCDH10, H1-6, RPL32P3, MMP3, C3orf52, RP1-34B20.4, GGT4P, AC023347.2, CCL3,
BNC1, H2BP1, BMS1P2, MTND2P28, DNAJA1, HERC2P2, MGAM, PINLYP, HRK, BTG2, RP11-496H1.1, AOC3, H4C8, NNAT, ZNF841, HSPH1, DKK1, NBPF12, GJB3, NAT9, PLEKHM1P1, H1-12P, TRAF1, CHD2, BANP,
FCGR1BP, SCNN1D, IL24, MRNIP, USP36, AMY2B, ODC1, THBD, ITK, MMP1, RP11-779O18.2, GOLGA8A, H2AC18, LONRF3, PSG1, FRAS1, CYP1A1, GDF5, TAGLN3, PXDC1, H2AC6, MTF1, BEST3, RPL23AP93, DCAF4L1,
H2BC8, MYO16, RP11-299H22.3, EZH1, ADAMTS1, KRTAP2-3, RP11-64B16.2, LSMEM1, CACHD1, CCDC71L, FGF1, H2BC6, ENTPD7, PDRG1, PABPC1L, SMG1P5, MMP19, ZBTB43, CATSPER2, PROZ, ITGBL1, OVGP1, NBPF19, TAGLN, FOSB

Down-regulated or lower (250):
PRR5L, EGR1, ZSWIM5, BNIP3, EFNA5, FBXL20, EGLN3, RAB20, FLOT2, TUBA3C, C1orf21, TUBAP2, CAMKK1, TUBA4A, PDK1, SLC1A3, ANGPTL4, DEPP1, JAM2, MCM5, RARB, TMOD1, DPYSL2, CDCA4, RP11-61L23.2,
EIF4EBP1, MEST, BDKRB2, DHX32, E2F8, NRP1, MTMR4, PRIM1, KPNA2, UNC5B, TUBB4B, ITPR1, ZCCHC24, MTFR2, ID2, UBE2C, FBN1, TUBB6, SYNDIG1, EGR2, CLMN, GYS1, COL15A1, TRIB2, PCDH7,
RNF122, UNG, EFNA3, EHD2, TUBB3, INKA2, CSGALNACT1, SAMD1, PFKFB4, GBP2, NIM1K, FOXC2, MTA3, PEX11B, IRX5, B4GALT1, SLC22A23, TUBB, GPR146, BEND5, APLN, ZP1, FOS, LPAR1, KLF2,
DDIT4, NR2F1, PFKL, SLCO4A1, PDGFRB, XXYLT1, SIGLEC15, NUDT18, PGM1, GJB2, SPARC, ENO2, GABRQ, VLDLR, TGFA, SAP30, NRN1, CA12, GXYLT2, GALNT18, TGFBR2, CDC25C, SLC16A3, MGAT5, ANKRD37,
SREBF1, LDHAP4, MAFB, SACK1D, ZNF395, ADAMTSL1, CDC6, PTX3, BRK1, BEX3, CBX4, PPP1R3B, CKS1B, GINS2, C1QTNF1, ADCY8, TOP2A, SEMA5A, TUBGCP5, SMAD6, E2F2, CDH7, CXXC5, GAP43, SOX9,
IRF2BPL, NEURL1B, SNAP25, BHLHE41, RIMS3, MYH15, PSAT1, CDCA7L, ABTB3, BID, LDHA, DPYSL4, IGFBP1, KDM4B, P4HA2, DLX3, CNIH3, GPT2, ACP3, IER5L, IMPA2, ALDOC, KIF2C, PGK1, NDP,
IGFBP3, TENT5A, RMI2, POLA1, PAQR4, SPAG4, AK4, STXBP6, CHAF1B, RASSF4, TUBA1B, IDH2, PPFIA4, CCR1, MLPH, TUBB2A, PCNA, HILPDA, CCN4, CA9, FPR1, FZD1, JPT1, PADI3, CRACR2B,
NDNF, HADH, SLC1A1, PPL, FOXL1, POFUT4, CYP26B1, PAMR1, PRKCA, TPI1, NDRG1, FAM111B, PGAM1, LTBP1, HK2, TCAF2, ZNF503, EMP2, ARL6IP1, FYN, TECRP1, MIDEAS, SCD, CCNF, RRAGA,
ID1, ST8SIA5, LOXL2, STC1, FBXO5, TUBA1C, SYNPO, VEGFA, TIMP3, FKBP9P1, TOX2, MCM6, TUBA1A, BHLHE40, LRIG1, VAT1L, PTGER2, MYADM, BRD3, FAM20C, DHRS3, ID3, PFKFB3, BDKRB1, COL1A1,
APCDD1L, B4GAT1, CH25H, LFNG, AURKB, GSE1, RNF144A, WDR76, SHROOM2, MSH6, CMIP, TMEM255A, FAM219A, NFIL3, SLC2A1, ENO1, LOXL1, F3, FAM162A, TCF19, NUSAP1, TPBG, MCM3, FGF11, TREM1

Set: Discovery Inhibitors Hsp90-Calcineurin-Nfat Glioblastoma GSE108749 1
Study: GSE108749
